# 15d acetaminophen

Organism: Rattus norvegicus
Source: Enrichr library TG GATES 2020
Set type: genes differentially expressed in rat or human cells and tissues after a compound
Resource: https://toxico.nibiohn.go.jp/english/

Genes (187):
Abcc3, Abcg2, Acaca, Acat2, Dap, Acot2, Acsm2, Acsm3, Acsm5, Acss2, Akap8l, Akr1c3, Akr7a3, Aldh1a1, Aldh1a7, Aldh1b1, Aldh1l1, Anxa7, Aox1, Apex1, APOO-PS, Arpp19, Asns, Atp2b2, Atp5if1,
Bcor, Bkgd, Bmf, Brcc3-ps7, C1S1, Ca2, Ca3, Cav2, Cavin3, Ccdc80, Ccnb1, Cd38, Chd9, Cmya5, Creg1, Crybg2, Cryl1, Cxcl12, Cyp1a2, Cyp2s1, Cyp2t1, Cyp3a9, Cyp4a1, Cyp51, Cystm1,
Dab1, Dhdds, Dlgap1, Dmgdh, Eci1, Ednra, Egr1, Elapor1, Epha3, Ephx1, Ethe1, Fdft1, Fgf21, Fgl1, Fgl2, Fgr, Fkbp11, Gars1, Gclc, Ghitm, Gmppb, Gnmt, Gpt2, Gsr, Gss,
Gsta3, Gsta4, Gstp1, Gstp3, Gstt3, H6pd, Hmgcr, Hmgcs1, Hmgn3, Hsd11b2, Hsdl2, Hyou1, Idi1, Igf2bp3, Impa2, Inhba, Isg20, Isyna1, Lancl1, Lipc, LOC100912602, LOC134484068, Lox, Lrat, Lrp3,
Me1, Mef2c, Mgst2, Mif, Mims2, Mlec, Mmd2, Mrps27, Msmo1, Mtmr7, Mvd, Nqo1, Nucb2, Nupr1, Olr59, Osgin1, Papss1, Pcdh18, Pced1b, Pcp4l1, Pcsk6, Pdcl3, Pdgfrb, Pdk1, Pfkfb1,
Phgdh, Phlda3, Pim3, Pla2g2a, Polg2, Prkcz, Prodh1, Prtg, Psat1, Psma7, Ptgr1, Ptprf, Ptprs, R3hdm2, Rab30, Reep6, Rprm, RPS4L, Sdc1, Sdf2l1, Sds, Sez6, Slc13a4, Slc16a10, Slc17a3,
Slc25a48, Slc28a2, Slc29a1, Slc34a2, Slc3a1, Slc6a6, Slc6a9, Slco1a6, Smpd3, Spin2b, Sqle, Stac3, Stard13, Sulf2, Sult1c2a, Tatdn3, Tfrc, Tifa, Tkt, Tm7sf2, Tmed3, Tmem164, Tmem176a, Tmem184c, Tmem50b,
Tmem97, Trib3, Tsc22d1, Ubd, Ugdh, Uggt1, Ugt2b1, Ugt2b34l1, Ugt2b7, Wapl, Xiap, Xpnpep2
